Organism: Homo sapiens
Source: Enrichr library LINCS L1000 Chem Pert
Set type: genes differentially expressed after treatment with a drug or compound
Resource: https://clue.io/

Up-regulated or higher (43):
AASS ABR ARHGAP19 ARHGAP28 ARHGAP35 ATP2C1 ATP6V1E1 BZW1 CA12 CACYBP CEP76 CIZ1 COPS7B COPS8 CR2 DNAH3 DPT EDA2R EPB41L2 IGF1R KCNJ12 KIF5B LDAH LRPAP1 MAP2K2
MAP4K5 MEIS3P1 MTMR7 MYO10 NAXD NBR1 NCR3 NOTCH1 NPM1 NQO2 NR0B2 NT5C NTRK2 PPIL2 RNH1 SOX11 TP53BP1 VAT1

Down-regulated or lower (23):
AURKA, BTD, CACNA1I, CARHSP1, CBLB, CCDC85C, CEP83, CIB2, COL4A3, FDX1, NR4A2, PPP1R12B, SMC4, STK10, TRPM3, WASHC3, ZNF862, ZNF91, ZNHIT1, ZPBP, ZRSR2, ZSCAN12, ZYX

Set: CPC005 A375 6H-e6 berbamine-10.0
